Organism: Homo sapiens
Source: Harmonizome dataset LINCS L1000 CMAP CRISPR Knockout Consensus Signatures
Set type: gene perturbation
Association: gene-gene associations by differential expression of gene A following perturbation of gene B
Measurement: gene expression by L1000 assay

Increased expression (250):
MBOAT7, SPARC, SORL1, TFF3, FBXO11, ADO, SFRP1, ALDH5A1, TMT1A, NTS, NPIPB3, METRN, STK10, NUDT9, SPARCL1, MYBL1, ADD3, C7, CDH1, KRT20, GOLGA8A, CEACAM5, DNAJA3, EIF1AY, PTCH1,
RPS6KA1, FGFR3, EIF5A, LIG1, VPS28, CRIP1, SEMA6A, HAL, LEFTY1, HELLS, CBFB, TSPAN13, NPY1R, ISYNA1, EPCAM, FABP7, DMD, GUSB, TMEM255A, SLC4A4, PTHLH, NRN1, ARHGEF40, SPINK2, SLC26A3,
OLFM1, GPA33, L1TD1, HDAC6, TFF1, HNRNPL, ASPN, RARRES1, PBX1, HEPH, ADAT1, CDC20, MUC2, FXYD6, TRMT2B, PTPRN2, COL10A1, DAXX, XYLT1, ZMYM3, EDN3, CXCL12, KDM5D, MSANTD2, ERLIN2,
PADI2, CCND2, NR3C2, SYNE2, ADH1C, PTK2, CACNA1D, PTPRZ1, DNMT3B, CFDP1, EPPK1, HOPX, CSAD, PDZD2, PIP5K1B, NTRK2, ASF1B, UGT2B17, MAT2A, ANOS1, TRIM14, HEY1, EIF4B, LRP4, ICMT,
U2AF1, ANXA6, DDX3Y, CCNF, PIK3C2B, IMPDH2, TFDP1, SOBP, CNR1, GNAQ, FCGBP, CA2, SELENOP, TXNIP, CELSR1, IKBKE, FRAT2, LARS1, DPYSL3, RSRP1, MGP, PLSCR4, TMEM63A, MSL1, BMP7,
COL5A2, CDCA4, OGN, DDHD2, RGS5, MPHOSPH8, MTMR11, HOXA5, CSF2RB, RFNG, DKK3, SI, RAPGEF5, RET, PCSK5, EFNB2, NANOG, EPRS1, PPBP, UGT2B15, BRCA1, ARL6IP1, PLAT, FABP1, TMEM204,
SNX1, CPS1, CDS1, GOLGA8H, CASP2, DDX17, NUP85, RUNX3, CDH17, ANO1, CLC, ACAT2, ACYP1, HNRNPA3, HMGN5, AQP4, IL20RA, TMBIM6, TARBP1, GINS1, LONP2, WEE1, WDR7, ALDH9A1, STT3A,
RNASEH2A, CELSR2, VAMP1, DHFR, MLEC, SLC25A6, NCAPH, TLE4, PRR15L, LY75, CARMIL1, B3GNT1, PRMT2, TDP1, SRI, PRR5L, ZNF721, NR2F2, PTGDR, NRGN, SKP2, QKI, UBR7, CSPG5, RUSC1,
PRDX2, DCXR, IRS2, FUBP1, MAP7, LMO3, PCYOX1L, VCL, MPZL2, ZNF264, HYOU1, GSTK1, ABLIM1, GALNT12, OAZ2, TBX3, GALNT6, TRIM36, NLRP2, CLCA1, ZNF573, SMARCC1, KIF16B, DGLUCY, FBLN5,
RAPGEF4, PODXL, TRIM22, PCSK6, XK, HSPA8, CHODL, HSD17B2, TDP2, LANCL1, HLA-DOB, ACOT7, ENPEP, TKTL1, A2M, ARHGAP19, HNRNPAB, COL4A3, SEC14L1, ASH2L, KRT8, PPA1, R3HDM2, NQO2, BPHL

Decreased expression (250):
HSPB1, SERPINB2, S100A9, HSPA1A, CHAC1, S100A8, PCP4, LCN2, ASNS, TPD52L1, MMP1, CNPY3, ACSL1, CTSZ, CCL20, GNG11, DEFB1, TM4SF1, AOPEP, AKR1C2, PLCB1, PEG10, NUPR1, KRT14, AMOTL2,
TXLNA, PERP, TPM4, KLK11, CD9, CRYAB, SLC7A11, SCN3A, SLC38A1, VSIG4, G0S2, ALOX5AP, ALOX5, H1-0, BAG2, EMP1, NPY, KRAS, H2BC12, STC2, ANPEP, CFB, STK26, GRWD1, PPP1R15A,
EGR1, DYNLL1, CITED2, SERPINB8, COBLL1, PKM, GPX3, RIT1, AKR1C3, SH3TC1, HSPB8, S100A2, RAB5C, CAV1, AKR1C1, ARG2, CCND1, BTF3P11, NAV3, CA12, S100A11, MAL, REG1A, RHOB, MCTP1,
EVI2A, LRRC8D, CXCL8, TFPI2, CXCL1, PFN2, AHR, CHI3L1, CD69, KRT15, ADM, IL1RN, P3H2, C1GALT1, EREG, TIPARP, FOLR1, CTSH, GPNMB, H2AC6, HP, APH1A, INA, INPP4B, LTF,
EMX2, PGGHG, HMOX1, LPAR6, CCL2, ATF3, MET, AMDHD2, ACSL4, JUNB, NREP, KRT7, RRAGD, BHMT2, PXDC1, PPP1R3C, HPN, KRT19, SERPINF1, AKAP8L, RND3, PLBD1, OXSR1, SLC25A46, FOSL2,
NIBAN1, PPL, RCAN1, CRABP2, CTSB, MRPS12, INPP5A, SGCE, ADAMTS1, MMP7, TGFBI, PENK, SRC, HDAC9, AIM2, MLLT11, ALDH3A2, FPR1, CLEC5A, GADD45A, RGS2, NEU1, CXCL2, TOM1, KRT16,
SPON2, SYNE3, EHD4, ETF1, VASP, TPSAB1, LYST, RCAN2, KCTD5, CCL18, PFKP, CD163, GULP1, KRT5, NAMPT, CEMIP, CACNA1A, WTAP, C1QA, IFRD1, ANGPT1, ASS1, SSBP2, COL6A3, CD14,
ST3GAL5, RAB7A, YRDC, PRR16, MAPK6, MXRA7, MAOA, DNAJB1, RALA, CDC42, CCL4, PMP22, TUFT1, PITX3, CYBA, CLCN4, CD7, DPP4, NXN, PGC, RHOBTB3, CDKN1A, MYOF, PLIN2, BCL2A1,
DUSP14, GLS, UCHL1, RIN2, CCN3, FCER1G, IL1B, TNFAIP8, SDHC, H1-2, SH3BP4, RTN2, NNAT, DKK1, PRUNE2, LY96, TIMM22, USP3, IFI44, KYNU, MPP1, C1QB, PLK2, IFI44L, GLRX,
NPC1, C2, SPRR2B, WASL, TLK2, NAPA, IFNG, ANGPTL4, GNA15, WFDC2, EIF1AX, PLPPR1, RIOK3, RGL1, OGFRL1, ARHGAP12, HS2ST1, PDGFC, KRT10, ST18, PARL, NR4A2, RRAGC, DDIT3, TARS1

Gene set: ATG16L1
autophagy related 16-like 1 (S. cerevisiae). The protein encoded by this gene is part of a large protein complex that is necessary for autophagy, the major process by which intracellular components are targeted to lysosomes for degradation. Defects in this gene are a cause of susceptibility to inflammatory bowel disease type 10 (IBD10). Several transcript variants encoding different isoforms have been found for this gene.[provided by RefSeq, Jun 2010] (NCBI Entrez Gene Database, 55054)
Link: https://ncbi.nlm.nih.gov/gene/55054
